Organism: Homo sapiens
Source: Harmonizome dataset Carcinogenome Chemical Perturbation Carcinogenicity Signatures
Set type: small molecule perturbation
Association: gene-small molecule perturbation associations by differential expression of gene following small molecule perturbation
Measurement: gene expression by L1000 assay

Increased expression (37):
UBQLN2, HERC6, GPER1, MAP7, RRS1, PLS1, CCNF, CYCS, RELB, PRR15L, SOCS2, JADE2, CEBPD, NOSIP, KLHL9, TXNL4B, SFTPB, RAB21, NPDC1, PLSCR3, NUDT9, NDUFS5, TSPAN6, TREM1, FZD1,
SLC36A1, ETS1, IKZF1, TET3, HPRT1, PLA2G4A, SPIB, NUCB2, SLC17A4, PARP8, ZFAND1, AGL

Decreased expression (33):
- STUB1 (STIP1 homology and U-box containing protein 1)
- CASP7 (caspase 7)
- IARS2 (isoleucyl-tRNA synthetase 2, mitochondrial)
- TSPAN4 (tetraspanin 4)
- RFC2 (replication factor C subunit 2)
- CCDC86 (coiled-coil domain containing 86)
- CCNB2 (cyclin B2)
- RNF167 (ring finger protein 167)
- PLK1 (polo like kinase 1)
- LDHD (lactate dehydrogenase D)
- CNDP2 (carnosine dipeptidase 2)
- SLC7A5 (solute carrier family 7 member 5)
- KDM3A (lysine demethylase 3A)
- ST6GALNAC2 (ST6 N-acetylgalactosaminide alpha-2,6-sialyltransferase 2)
- NT5DC2 (5'-nucleotidase domain containing 2)
- ZMIZ1 (zinc finger MIZ-type containing 1)
- DNMT1 (DNA methyltransferase 1)
- NRIP1 (nuclear receptor interacting protein 1)
- TLR4 (toll like receptor 4)
- CD58 (CD58 molecule)
- ICAM3 (intercellular adhesion molecule 3)
- TWF2 (twinfilin actin binding protein 2)
- CAB39 (calcium binding protein 39)
- HMGCS1 (3-hydroxy-3-methylglutaryl-CoA synthase 1)
- CCND3 (cyclin D3)
- BCKDK (branched chain keto acid dehydrogenase kinase)
- MTA1 (metastasis associated 1)
- PEG10 (paternally expressed 10)
- CYP1A1 (cytochrome P450 family 1 subfamily A member 1)
- YTHDF1 (YTH N6-methyladenosine RNA binding protein F1)
- CHAF1B (chromatin assembly factor 1 subunit B)
- ADI1 (acireductone dioxygenase 1)
- PLAC1 (placenta associated 1)

Gene list: CRCGN010_HEPG2_24H:H13
chlorendic acid 39.8 um perturbation at 24 h in HEPG2 (Carcinogenome)
